Organism: Homo sapiens
Source: Enrichr library LINCS L1000 Chem Pert
Set type: genes differentially expressed after treatment with a drug or compound
Resource: https://clue.io/

Up-regulated or higher (145):
- MPC2 (mitochondrial pyruvate carrier 2)
- ACTN2 (actinin alpha 2)
- CHRNB1 (cholinergic receptor nicotinic beta 1 subunit)
- RGS2 (regulator of G protein signaling 2)
- RPL18 (ribosomal protein L18)
- UTP14A (UTP14A small subunit processome component)
- FMO2 (flavin containing dimethylaniline monoxygenase 2)
- AASS (aminoadipate-semialdehyde synthase)
- RPP38 (ribonuclease P/MRP subunit p38)
- IGFBP2 (insulin like growth factor binding protein 2)
- SYNGR3 (synaptogyrin 3)
- MVB12B (multivesicular body subunit 12B)
- ASRGL1 (asparaginase and isoaspartyl peptidase 1)
- HSP90B1 (heat shock protein 90 beta family member 1)
- CEP97 (centrosomal protein 97)
- ERGIC3 (ERGIC and golgi 3)
- CHST5 (carbohydrate sulfotransferase 5)
- CBLL1 (Cbl proto-oncogene like 1)
- CDHR1 (cadherin related family member 1)
- CFHR4 (complement factor H related 4)
- C5 (complement C5)
- EDA (ectodysplasin A)
- BBLN (bublin coiled coil protein)
- HNF4G (hepatocyte nuclear factor 4 gamma)
- RNASEH2A (ribonuclease H2 subunit A)
- ARID5A (AT-rich interaction domain 5A)
- GRID2 (glutamate ionotropic receptor delta type subunit 2)
- ACP1 (acid phosphatase 1)
- ANKRD12 (ankyrin repeat domain 12)
- AAMDC (adipogenesis associated Mth938 domain containing)
- ALDOB (aldolase, fructose-bisphosphate B)
- SOX11 (SRY-box transcription factor 11)
- NBR1 (NBR1 autophagy cargo receptor)
- SPPL2B (signal peptide peptidase like 2B)
- NALF2 (NALCN channel auxiliary factor 2)
- NCR3 (natural cytotoxicity triggering receptor 3)
- EPN2 (epsin 2)
- PLXDC1 (plexin domain containing 1)
- PTK2B (protein tyrosine kinase 2 beta)
- HAVCR1 (hepatitis A virus cellular receptor 1)
- UBQLN2 (ubiquilin 2)
- CXCL11 (C-X-C motif chemokine ligand 11)
- CRTC3 (CREB regulated transcription coactivator 3)
- SPINK2 (serine peptidase inhibitor Kazal type 2)
- MEIS3P1 (Meis homeobox 3 pseudogene 1)
- GOLGA2 (golgin A2)
- PLXNA1 (plexin A1)
- ZNF813 (zinc finger protein 813)
- CRY2 (cryptochrome circadian regulator 2)
- NPEPL1 (aminopeptidase like 1)
- DOCK6 (dedicator of cytokinesis 6)
- SSTR3 (somatostatin receptor 3)
- RPA2 (replication protein A2)
- PPP1R14B (protein phosphatase 1 regulatory inhibitor subunit 14B)
- HCRTR2 (hypocretin receptor 2)
- ANXA2P2 (annexin A2 pseudogene 2)
- MELK (maternal embryonic leucine zipper kinase)
- ANXA2P1 (annexin A2 pseudogene 1)
- TUBB6 (tubulin beta 6 class V)
- APEH (acylaminoacyl-peptide hydrolase)
- HOMER2 (homer scaffold protein 2)
- SLC30A10 (solute carrier family 30 member 10)
- SIKE1 (suppressor of IKBKE 1)
- HDAC1 (histone deacetylase 1)
- POLE2 (DNA polymerase epsilon 2, accessory subunit)
- VCAN (versican)
- HTR3A (5-hydroxytryptamine receptor 3A)
- CTF1 (cardiotrophin 1)
- CFAP410 (cilia and flagella associated protein 410)
- TRIM13 (tripartite motif containing 13)
- CD81 (CD81 molecule)
- EMILIN1 (elastin microfibril interfacer 1)
- GYG1 (glycogenin 1)
- ASMTL (acetylserotonin O-methyltransferase like)
- TMEM267 (transmembrane protein 267)
- INF2 (inverted formin 2)
- FRS3 (fibroblast growth factor receptor substrate 3)
- CHD5 (chromodomain helicase DNA binding protein 5)
- ERLIN1 (ER lipid raft associated 1)
- DTL (denticleless E3 ubiquitin protein ligase adapter)
- C1orf56 (chromosome 1 open reading frame 56)
- HSPH1 (heat shock protein family H (Hsp110) member 1)
- HNRNPAB (heterogeneous nuclear ribonucleoprotein A/B)
- MNAT1 (MNAT1 component of CDK activating kinase)
- SMC1A (structural maintenance of chromosomes 1A)
- SQLE (squalene epoxidase)
- CPA4 (carboxypeptidase A4)
- SPN (sialophorin)
- CLN3 (CLN3 lysosomal/endosomal transmembrane protein, battenin)
- TMEM132A (transmembrane protein 132A)
- ARHGEF6 (Rac/Cdc42 guanine nucleotide exchange factor 6)
- ERC2 (ELKS/RAB6-interacting/CAST family member 2)
- SLC3A2 (solute carrier family 3 member 2)
- AKR1B1 (aldo-keto reductase family 1 member B)
- EP300 (EP300 lysine acetyltransferase)
- RFX1 (regulatory factor X1)
- EPOR (erythropoietin receptor)
- AP3B1 (adaptor related protein complex 3 subunit beta 1)
- PODXL (podocalyxin like)
- AKR1C2 (aldo-keto reductase family 1 member C2)
- ADCYAP1 (adenylate cyclase activating polypeptide 1)
- MCOLN1 (mucolipin TRP cation channel 1)
- SH3BP5 (SH3 domain binding protein 5)
- PCDH7 (protocadherin 7)
- POLD4 (DNA polymerase delta 4, accessory subunit)
- CRTAP (cartilage associated protein)
- CDH3 (cadherin 3)
- HLF (HLF transcription factor, PAR bZIP family member)
- MAP2K2 (mitogen-activated protein kinase kinase 2)
- JUN (Jun proto-oncogene, AP-1 transcription factor subunit)
- CNTN1 (contactin 1)
- DPM2 (dolichyl-phosphate mannosyltransferase subunit 2, regulatory)
- FAIM (Fas apoptotic inhibitory molecule)
- ELL (elongation factor for RNA polymerase II)
- BBIP1 (BBSome interacting protein 1)
- ASGR1 (asialoglycoprotein receptor 1)
- DNMT3L (DNA methyltransferase 3 like)
- PRB1 (proline rich protein BstNI subfamily 1)
- CD58 (CD58 molecule)
- CCL25 (C-C motif chemokine ligand 25)
- MMP1 (matrix metallopeptidase 1)
- GYS1 (glycogen synthase 1)
- ADH5 (alcohol dehydrogenase 5 (class III), chi polypeptide)
- RFPL2 (ret finger protein like 2)
- CFH (complement factor H)
- HSD17B11 (hydroxysteroid 17-beta dehydrogenase 11)
- CASKIN2 (CASK interacting protein 2)
- PKP3 (plakophilin 3)
- ARHGEF3 (Rho guanine nucleotide exchange factor 3)
- DTNA (dystrobrevin alpha)
- PRX (periaxin)
- GDI2 (GDP dissociation inhibitor 2)
- DICER1 (dicer 1, ribonuclease III)
- BNC2 (basonuclin zinc finger protein 2)
- MTMR7 (myotubularin related protein 7)
- IGHM (immunoglobulin heavy constant mu)
- RGS5 (regulator of G protein signaling 5)
- SLC22A1 (solute carrier family 22 member 1)
- SPACA9 (sperm acrosome associated 9)
- ESR1 (estrogen receptor 1)
- C2CD5 (C2 calcium dependent domain containing 5)
- ADCY2 (adenylate cyclase 2)
- EDA2R (ectodysplasin A2 receptor)
- COQ8A (coenzyme Q8A)
- ACP2 (acid phosphatase 2, lysosomal)

Down-regulated or lower (45):
ABI2, ADAMTS7, ANO10, ASGR2, ATP2B3, ATP6V0A1, CCDC33, CCDC40, CCL22, CD27, CDK16, CNIH1, CUL4B, DAXX, ECPAS, EFCAB11, EGFR, EIF1AX, EPAS1, ERBB2, FAM13A, GFPT1, GPX1, H2AZ2, HNRNPL,
ID4, IFT74, IL16, INPP5B, ITIH4, KCNA3, LRP10, MAB21L1, NMT1, NUCB1, OXCT1, PPID, PPP2R5B, PRUNE1, PTBP2, TBPL1, ZMIZ1, ZNF821, ZNF83, ZNF862

Gene list: CPC006 A673 6H-ski ii-40.0
